Organism: Homo sapiens
Source: Enrichr library LINCS L1000 Chem Pert
Set type: genes differentially expressed after treatment with a drug or compound
Resource: https://clue.io/

Up-regulated or higher (80):
- ABCA5 (ATP binding cassette subfamily A member 5)
- ABCA6 (ATP binding cassette subfamily A member 6)
- ADGRV1 (adhesion G protein-coupled receptor V1)
- ADH5 (alcohol dehydrogenase 5 (class III), chi polypeptide)
- AFTPH (aftiphilin)
- ANK1 (ankyrin 1)
- AOX1 (aldehyde oxidase 1)
- APMAP (adipocyte plasma membrane associated protein)
- AQP1 (aquaporin 1 (Colton blood group))
- ASMTL (acetylserotonin O-methyltransferase like)
- ASRGL1 (asparaginase and isoaspartyl peptidase 1)
- BCR (BCR activator of RhoGEF and GTPase)
- CACNA1I (calcium voltage-gated channel subunit alpha1 I)
- CALU (calumenin)
- CCL25 (C-C motif chemokine ligand 25)
- CDC14B (cell division cycle 14B)
- CDKN2D (cyclin dependent kinase inhibitor 2D)
- CLCNKB (chloride voltage-gated channel Kb)
- CMAS (cytidine monophosphate N-acetylneuraminic acid synthetase)
- CNKSR1 (connector enhancer of kinase suppressor of Ras 1)
- COCH (cochlin)
- CRTC3 (CREB regulated transcription coactivator 3)
- CRY2 (cryptochrome circadian regulator 2)
- DCAF10 (DDB1 and CUL4 associated factor 10)
- DICER1 (dicer 1, ribonuclease III)
- DMAC2 (distal membrane arm assembly component 2)
- DPT (dermatopontin)
- ETF1 (eukaryotic translation termination factor 1)
- EYA2 (EYA transcriptional coactivator and phosphatase 2)
- FAH (fumarylacetoacetate hydrolase)
- HAUS5 (HAUS augmin like complex subunit 5)
- HLA-DRA (major histocompatibility complex, class II, DR alpha)
- HSP90B1 (heat shock protein 90 beta family member 1)
- HSPH1 (heat shock protein family H (Hsp110) member 1)
- IGF1R (insulin like growth factor 1 receptor)
- IGHM (immunoglobulin heavy constant mu)
- ISG20 (interferon stimulated exonuclease gene 20)
- ITSN2 (intersectin 2)
- KIF15 (kinesin family member 15)
- KIF5C (kinesin family member 5C)
- LMO4 (LIM domain only 4)
- MELK (maternal embryonic leucine zipper kinase)
- MNAT1 (MNAT1 component of CDK activating kinase)
- MVB12B (multivesicular body subunit 12B)
- MYO10 (myosin X)
- NCKAP1 (NCK associated protein 1)
- NOL7 (nucleolar protein 7)
- NOX4 (NADPH oxidase 4)
- NPAS2 (neuronal PAS domain protein 2)
- NPHP4 (nephrocystin 4)
- NPR2 (natriuretic peptide receptor 2)
- NPTN (neuroplastin)
- NPY (neuropeptide Y)
- NR3C1 (nuclear receptor subfamily 3 group C member 1)
- NRG1 (neuregulin 1)
- PKIG (cAMP-dependent protein kinase inhibitor gamma)
- PLSCR2 (phospholipid scramblase 2)
- PLXDC1 (plexin domain containing 1)
- PLXNA1 (plexin A1)
- PPIA (peptidylprolyl isomerase A)
- PRX (periaxin)
- PTPRC (protein tyrosine phosphatase receptor type C)
- PUM3 (pumilio RNA binding family member 3)
- RBM15B (RNA binding motif protein 15B)
- RFPL2 (ret finger protein like 2)
- RFX1 (regulatory factor X1)
- RNASEH2A (ribonuclease H2 subunit A)
- SLC29A1 (solute carrier family 29 member 1 (Augustine blood group))
- SLC38A6 (solute carrier family 38 member 6)
- SOX11 (SRY-box transcription factor 11)
- SRPK3 (SRSF protein kinase 3)
- TAF1D (TATA-box binding protein associated factor, RNA polymerase I subunit D)
- TCF12 (transcription factor 12)
- TCFL5 (transcription factor like 5)
- TMEM230 (transmembrane protein 230)
- UGT8 (UDP glycosyltransferase 8)
- XBP1 (X-box binding protein 1)
- ZNF586 (zinc finger protein 586)
- ZWILCH (zwilch kinetochore protein)
- ZWINT (ZW10 interacting kinetochore protein)

Down-regulated or lower (55):
- ADRA1A (adrenoceptor alpha 1A)
- AKAP13 (A-kinase anchoring protein 13)
- ALDH9A1 (aldehyde dehydrogenase 9 family member A1)
- ALDOA (aldolase, fructose-bisphosphate A)
- ARL3 (ARF like GTPase 3)
- ARMH3 (armadillo like helical domain containing 3)
- ASCL1 (achaete-scute family bHLH transcription factor 1)
- BABAM2 (BRISC and BRCA1 A complex member 2)
- BCL7A (BAF chromatin remodeling complex subunit BCL7A)
- BTC (betacellulin)
- C2orf68 (chromosome 2 open reading frame 68)
- C2orf72 (chromosome 2 open reading frame 72)
- CASP3 (caspase 3)
- CBX8 (chromobox 8)
- CCND3 (cyclin D3)
- CD40 (CD40 molecule)
- CD84 (CD84 molecule)
- CDK10 (cyclin dependent kinase 10)
- CFLAR (CASP8 and FADD like apoptosis regulator)
- CHMP6 (charged multivesicular body protein 6)
- CLCN4 (Cl-/H+ antiporter 4)
- CLEC1B (C-type lectin domain family 1 member B)
- COPB2 (coat protein complex I subunit beta 2)
- CPOX (coproporphyrinogen oxidase)
- CREBL2 (cAMP responsive element binding protein like 2)
- CSRP2 (cysteine and glycine rich protein 2)
- CYP1A1 (cytochrome P450 family 1 subfamily A member 1)
- DBP (D-box binding PAR bZIP transcription factor)
- DFFB (DNA fragmentation factor subunit beta)
- DNAH3 (dynein axonemal heavy chain 3)
- DPP6 (dipeptidyl peptidase like 6)
- DPYD (dihydropyrimidine dehydrogenase)
- ECEL1 (endothelin converting enzyme like 1)
- EED (embryonic ectoderm development)
- EFCAB14 (EF-hand calcium binding domain 14)
- EPHB1 (EPH receptor B1)
- ESS2 (ess-2 spliceosome associated protein)
- FOXA2 (forkhead box A2)
- GATA3 (GATA binding protein 3)
- GNG5 (G protein subunit gamma 5)
- HNRNPH2 (heterogeneous nuclear ribonucleoprotein H2)
- IGF2R (insulin like growth factor 2 receptor)
- JPT2 (Jupiter microtubule associated homolog 2)
- KIR3DX1 (killer cell immunoglobulin like receptor, three Ig domains X1 (pseudogene))
- NOC2L (NOC2 like nucleolar associated transcriptional repressor)
- PRR15L (proline rich 15 like)
- PSG3 (pregnancy specific beta-1-glycoprotein 3)
- QTGAL (queuosine-tRNA galactosyltransferase)
- QTMAN (queuosine-tRNA mannosyltransferase)
- RECK (reversion inducing cysteine rich protein with kazal motifs)
- SBSPON (somatomedin B and thrombospondin type 1 domain containing)
- SESN1 (sestrin 1)
- SMNDC1 (survival motor neuron domain containing 1)
- TRIB1 (tribbles pseudokinase 1)
- ZNF451 (zinc finger protein 451)

Set: CPC002 VCAP 6H-puromycin hydrochloride-10.0
